Organism: Homo sapiens
Source: CM4AI KOLF21J CRISPRi Gene Perturbation Atlas, Harmonizome

Up-regulated genes (209):
ARMS2, PPP1R7, EDAR, CLBA1, GBA3, SH2D4B, MIP, CCDC198, CX3CL1, NOTCH2NLB, ANGPTL7, ANP32A, AZGP1, ACTL8, UTS2B, BCL11A, GNLY, PSD, PPIC, ADGRD1, CD101, FLCN, ANO5, CAMK2A, TNNI2,
SLC36A2, NEIL3, C11orf91, CD27, RGS8, SDR9C7, FGF23, LRRD1, TTC9B, TDRD12, GPR150, HIGD2B, GATA3, CASQ2, CXCR5, KLHL1, LYZL1, TECRL, KCNN4, ABCB7, CD300LF, CEP85, PITX2, ETV3L, PABPC1L2A,
TMPRSS13, HSP90B1, ERICH6B, MEIOB, NPBWR1, GNAT3, MYH15, PARL, TMEM109, PIP5K1B, PUF60, OLIG2, STING1, ACSM5, PLAC8, KLF2, SLC38A8, USH1G, PRDM13, PTGER3, DCAF8L2, ZFAT, VCX2, SCN10A, GLYATL3,
SYT5, SLA, MAMSTR, OR51L1, OXER1, GPS1, RAE1, PALD1, SLC32A1, PTGS2, DEFB109B, CETP, TSPO2, FUT3, FUT5, TPSD1, ARHGAP45, TERB1, MTA3, ANXA8, IRX5, NKX6-2, ACTR3C, TMEM86A, STYXL2,
OR2B6, DMRT1, HOPX, CIMAP1A, LRG1, KIRREL3, TAB2, CACNG2, TOMM7, ZMYND15, PEAK1, KIAA1755, JCHAIN, OIT3, ZNF467, TCF21, CCDC166, LRRC61, RGCC, CHRM1, ZNF552, BBLN, UGT2B7, CD1D, HSPB6,
LMX1B, PLEKHG7, SV2B, POLE2, MT1B, PCDHGB5, GCSAML, BTBD2, MAPK11, NAT10, LRRC3, EGR2, CFAP141, EFCAB10, DAPK2, IZUMO3, PPY, PCDHB11, LY6G6C, GMNN, SPINK8, SPAG8, SPMAP2, EXOC3, REELD1,
CDHR5, CMSS1, LRRC56, TPM4, PTX3, LAMB4, GMCL2, UCP1, BNC1, FN3K, SLFN12, ZNF648, PNPLA1, PTGIR, KLF15, USF2, TBC1D26, GDF9, GCOM1, NKX3-2, TNR, SNAI2, PTPN7, SPINT4, GAB3,
PEBP4, SSTR5, KHDC1L, SCIN, OR1L8, AKAIN1, PLET1, IFNGR1, RNF214, DQX1, RAG1, SLC25A36, RIMBP2, DIRAS3, TSGA13, RGS13, ASB17, PALM2AKAP2, PPCDC, DEPP1, DES, LYLDT1, ZFYVE27, SULT2A1, CEACAM1,
KRT80, NANOS2, ERVV-2, FILIP1, GLOD5, ASB4, KLK12, CPHXL2, SV2A

Silenced gene: FHDC1
